Organism: Homo sapiens
Source: Enrichr library LINCS L1000 Chem Pert Consensus Sigs
Set type: genes differentially expressed after treatment with a drug or compound
Resource: https://maayanlab.cloud/sigcom-lincs/#/Download

Up-regulated or higher (247):
MMP9 PAK1IP1 RBM6 GTF2H3 CACYBP SLC35D1 ZNF160 FUT1 HIPK1 CDKN1B COL2A1 MN1 CKAP2 MMP10 GINS1 PXDN PYCARD MFSD12 RET STK10 HAUS2 NTHL1 JAM3 CYTL1 SPON2
NETO2 NPTX2 UTP11 S100A4 GALNT1 ALOX15B FST PRR15L ESR1 ITGB1BP1 HOMER2 HMG20B S100A8 HOXC6 NRIP3 PGAP1 DIMT1 SLC16A6 POP5 OXA1L PLCXD1 RBM34 PTEN SH3BGRL HTRA1
DNAJA3 GSTA4 LGALS4 MMP2 POLE2 BGN FZD10 WASF1 NOTCH2NLA TTC39A MSLN A2M MSANTD2 MT1E DES RFTN1 PTPRE AMPD2 DDX21 FBN2 SLC25A16 PROCR MIS12 HSD17B6 TXNDC9
TMSB15A JMJD6 SDC1 LYZ ADCY9 THBS2 NR2C1 HEATR3 FBXO28 TYROBP TMX1 REEP1 RUVBL1 MFAP2 UCHL3 CXCL14 IPO13 SNX7 MOK TUBGCP3 SLC39A6 GPX1 KRT23 LRRC41 ATP8B1
CRABP1 FBXW12 WSB1 TIGAR PRR11 AEBP1 ADA MRPL19 SHCBP1 CLEC11A EVA1B RUNX1 CENPN FARP1 RGS5 RRP12 ARHGEF40 WNT5A RTN2 BEX1 CANT1 HOXC10 PCLAF NUP93 RGS16
CD9 ISL1 ASPN MAN1A2 CCL20 PTPN13 RRM2 ASAP2 HOPX CACNA2D2 GAS1 DUSP12 LY6E CXCL1 LSAMP GPSM2 TAF5 FANCG HELLS ZNF721 ITGAE LPCAT1 DUSP7 GLA MFAP4
MAP7D1 TFF3 TAOK1 POLR3G YEATS4 ASCL1 PGF CRY1 ARMCX1 SYNM EMP2 DEGS1 CHST1 SHB NDUFAF4 LUM MAB21L2 SLC24A3 IL11RA SHROOM2 MICAL1 TACC2 VPS28 ELOVL4 GGCT
FOXD1 PLEKHM1 ACADVL LAMP5 GRK5 DDX39A COL16A1 PDE10A S100A12 NCAM1 STEAP1B KIAA0930 FERMT1 TFAP2C GTF3A ST6GAL1 ORC6 LSM5 RABEP2 FHOD1 PTHLH XYLT1 RBM26 AGO3 USP13
MTRR WDR3 GPX7 TGFB3 FOXJ3 ELAC2 NVL POLR3B FOXF1 NSG1 FBXO11 PTS DLX2 SOX11 PDLIM3 PLAC8 SERPINB4 DCX SLC7A8 PFN2 GRP SRM SDF2L1 VPS4B NGDN
CASP3 TMEM45A IFRD2 TBX3 GOLM1 IGFBP1 SOBP EMILIN1 HYOU1 TRMT61B MAGEA12 TNK2 GNPTAB SRSF5 TRAPPC3 BCHE FN1 CDC7 KLK3 SCUBE2 MEAF6 NME3

Down-regulated or lower (247):
CNN3, ABCA8, PKM, CKB, HSD11B2, IFITM1, SPINT2, CARMIL1, ARHGAP26, CLDN10, DHRS11, BLVRB, GIMAP6, FGFR3, SMARCA1, FOXC1, DHCR7, RRAS, DEPP1, TNFAIP2, LRRC23, KRT19, ID4, MKNK2, PTX3,
COBL, YES1, HLA-B, PDP1, ISG15, RAI14, DRC9, PON3, RNF167, AKR1C2, TENT5A, DUSP5, TNFRSF11B, KRT18, SLC39A8, GATM, GNA11, PDK4, AK4, PGAM1, TOX3, SERPINI1, JAG1, MMP12, ADAMTS1,
SPTBN1, CFB, ACE2, CRIP1, IGFBP6, ALDH6A1, GNG11, CDKN1A, HERC6, CCPG1, ITK, GRAMD2B, LY75, KCNJ16, EPCAM, GASK1B, LTF, PDZK1IP1, IRF6, ACLY, CD86, SLC37A4, ELL2, ALCAM, KDM3A,
ANXA2, DUSP2, PEA15, PMP22, DDIT4, MAPK1IP1L, CPD, MAL, FYB1, GPRC5B, KYNU, SELL, CHAC1, PDZD8, AKR1C1, RFC2, CAVIN2, TFPI, STAT4, S100A7, PCK1, ACKR1, FOLR1, KRAS, LGALS3,
CTTN, MID1, PADI2, RARRES1, HERC5, ADIRF, DLD, FAM117A, HSPA2, SNAP25, CYP1B1, ITGA6, PCDH9, GPI, GABARAPL1, FLNA, RCAN1, SAT1, REG1A, HLTF, STC1, RTN3, DKK1, AGR2, PNMA1,
GCA, GNAI1, CXCL11, CPA3, BTN3A3, RASGRP1, COL18A1, LCP1, CXADR, TPD52L1, S100A10, C1RL, IFI27, PODXL, HLA-DQA1, KRT7, NDRG1, EPHX1, ENPP2, CAPNS1, IKZF1, LAPTM4B, METRN, NFKB1, EPS8,
TNIK, GABRP, NR4A1, DNAJC6, DEFB1, CAST, CLU, RAB11FIP2, DYNC1I1, ITGB4, ADAM28, MPP1, ANXA1, PMM1, PLBD1, ALDH5A1, TFDP2, LASP1, TCTA, STK38L, TUBB2A, AKR1B10, ENPP4, EMX2, MAMLD1,
F3, ALDH1A1, NLRP2, SLC3A2, AQP1, DAXX, AHCYL1, SEL1L3, ASNS, TLR4, LAMP3, CALB1, ABLIM1, CNR1, FAM171A1, DIRAS3, PRKCH, RASA4, IDO1, GLUL, MARCKS, PERP, SELENOP, SERPINA1, YWHAH,
IL2RG, QDPR, S100A2, KRT5, CD59, ATP2B4, NQO1, PSAT1, ADA2, SLC15A2, LBH, MAP7, SLC7A11, RELB, MMP7, PGD, WDR1, FAXDC2, LEPR, OAS2, LSS, SIRT3, PLPP1, AKR1C3, DNASE2,
OAT, G6PD, RBMS1, OPTN, SLC27A2, SLC22A5, MALL, TACSTD2, FXYD2, IFIT1, ATF3, KRT81, CXCL10, TNFSF10, SPP1, PGAP3, IFI44L, TGFBR3, FBN1, SST, STAT1, DSP

Set: Pyrazinoylguanidine
